Organism: Homo sapiens
Source: Enrichr library L1000 Kinase and GPCR Perturbations
Set type: genes differentially expressed after knockdown, knockout, mutation or overexpression of the named gene
Resource: https://clue.io/

Up-regulated or higher (299):
SLC22A17, KMT2D, TIAM2, ACTR8, OR12D3, RUNX1, LIMK2, MBD2, PSKH1, TRHR, MOCS1, ACOT11, IL9R, CEACAM4, PDE12, IFNA21, URB1, OR3A2, LRRN2, LINC01711, ADAMTS13, CACNA1B, AGGF1, MYOZ3, KCNA1,
EIF4EBP2, FCGR1A, PRR14L, GRIN2B, MGAT3, SLC22A14, SAG, ULK4, GAD2, TMEM8B, RBMY2FP, NEUROD4, KRTAP2-4, CDKL5, OR2S2, KIAA0509, TP73, PRX, LCOR, MUSK, GUCA1A, CRHR2, CA5B, BTN2A3P, H2AC4,
GUCY2F, KIAA1549L, RECK, VENTXP1, MAGEB3, RPS3A, ASIC3, IKZF2, H1-1, RPL7A, PRY, CBL, BTNL3, CADPS, NR5A1, H4C7, LOC100131532, RFX1, ZKSCAN5, PSG11, FLJ20712, CAND2, SHANK2, AKAP6, GRM1,
KRT36, G6PC2, HUWE1, PDGFB, SYNC, P2RX6, MAMLD1, NLGN4Y, PCDHGA11, GARNL3, RNF17, CPLANE2, BPESC1, DAZL, MED31, CHD5, CNNM2, CDK20, GPR50, JAK3, NEUROG3, PARD6A, OMP, EPB41L5, ASCL3,
GRM6, NPAP1, NENF, KRT84, ARHGEF4, CCDC92, TLN2, KIR2DS4, PKDREJ, CHRNE, NPY4R, ZNF205-AS1, GUCY2C, NOC4L, TRIM62, H3C12, RGS6, GML, OR1D2, CCIN, FBXW10B, TP53I11, DHDDS, OSBPL7, MIP,
HTR1D, ZC3H7B, BTBD18, MAGOH2P, CRHR1, XIAP, IFNA4, SPMAP2, RPL10, PODNL1, EDA, FLRT1, OR7A17, TTLL5, GPR39, ANKRD34C, RPL30, DNAAF8, DRD3, FRMPD4, ALX3, PHKG2, TICAM1, REEP2, GRIN2C,
OVOL1, FZD8, LOC100287483, ATP2C2, MROH7, RPS20, PRKCG, PDE1B, P2RY4, FAT1, RPS6KA6, PCDHB17P, MTNR1A, RASGRF1, FGF16, RLBP1, GFRA3, PPARD, SLC25A42, POM121L2, TRPC7, SEMA4F, NXPH3, KDM5A, N4BP2L2-IT2,
PAK1, DLGAP2, BTG4, MAP2K5, SPAG11B, GJA5, LINC00588, CDADC1, KLF12, KLF17P1, GSTCD, OBSCN, FETUB, PRELID3A, PACS1, INE1, IFNA7, PSG1, NFKB2, MAP3K20, C5AR2, GPR75, GPR135, ADPRH, IL22,
MYO7B, PIWIL2, ATP2A2, ZNF287, WNT6, NOS1, BTRC, DTX3, UBQLN3, PRKG1, RPL37, RIMS3, KIAA0753, INSL6, CHAT, KCNJ14, MAP1A, ST8SIA2, PSORS1C1, H4C1, CHRNB3, CCT8L2, SLC12A4, BMP10, DRICH1,
DISC1, PRDM16, ELMO3, TAS2R13, LOC100131510, TULP2, ZNF3, A4GNT, USP29, B3GALT1, PHLPP2, PATZ1, SYNGR4, TBX5, ZNF695, AMBRA1, ALOX12P2, OR3A3, SYN3, PTTG2, PEX5L, C5, RPS14, ULK2, P2RX3,
FN3K, IDUA, ACTL7B, AVPR1A, MAML3, PTPN1, ZNF391, DOC2A, PLSCR2, PPBPP2, MT4, ZSCAN32, PMFBP1, SMG7-AS1, CCDC82, RRN3P1, FGF3, FSTL4, KIF17, FBXL18, CFAP74, SGCD, RPL7, DHX34, BBS9,
TSSK2, GPX5, GH2, TRPV5, TBC1D1, MGC2889, DNAAF1, HCN4, ZFHX2, ICOSLG, SIRT6, H2AP, IFNA16, SPTBN4, RPL39L, PIGL, ACSL6, PLA2R1, MUC8, CHRNA4, DCHS2, GPR12, NEUROD2, OR1F2P

Down-regulated or lower (300):
B3GAT3, LPAL2, TIAL1, RPL23AP53, NUP93, ACSM1, P3H1, HROB, RPL32, GPR107, LOC100130331, RPS18, CHST11, RPL13A, ANKZF1, ZBP1, EXOSC4, ZNF384, CYP2R1, BLTP3B, RALB, SCAND2P, GMEB1, FKBPL, TAF4,
AVL9, TRBC2, IL3, RRP8, DRAP1, EYA4, ADAM18, RPL41, AMELY, KIR3DX1, NUP85, NPAS1, OPN1SW, RER1, TADA3, TBC1D29P, C11orf68, ZNF276, PBRM1, CCT8, EZH1, FAM120C, CNOT8, CNGB3, KEAP1,
SLC1A6, VDAC1, PGRMC1, ZNF197, RABL6, KAT8, NKX6-1, RREB1, NGF, NOX3, EPO, WDR55, OPRM1, ATP6V0B, EWSR1, CPEB3, SPX, PDCL, CASP9, RPL23A, FOXL1, EIF4EBP1, CLCC1, COLGALT1, PRKAA2,
NECTIN1, USP22, CLCN5, TMEM238L, PAFAH1B2, VIPR2, TRIM17, RCE1, RPN1, SUMO2, CCNB1, SLC6A6, SIRT5, RTEL1, PRSS53, RRAGA, ATG9A, ONECUT1, ZBTB40, CYP2A13, SLC18A1, BBIP1, DTYMK, RCAN3, TUBGCP5,
NIN, RTCA, ST3GAL4, PNPLA2, DTNB, NPAT, RNH1, PVR, CYP2F1, UBAP1, RDH8, PDCD5, SLC66A1, AOC4P, TONSL, DEPDC1, YIF1B, MYL10, PCDHA9, PCBP3, C1orf174, SLC38A12, ITGB5, COASY, NAGLU,
RPLP0, ATAD3A, ZNF76, RECQL5, HFE, STAB2, TMEM209, DCAKD, NUDT7, HNRNPR, CNTN6, TYRO3, MED18, ZKSCAN3, ZIC4, GNPDA1, COA1, BRD8, LIN7C, NADK, HGC6.3, PCDH1, MATN4, ZNF335, LSM4,
COPB2, ADPRM, VAX2, GRIP2, ZSCAN12, SUPT20H, ARHGAP1, PREX2, GLRX, MAD2L1BP, USP33, ZBTB7C, KIR2DL2, KCTD2, DCLK2, LOC644450, GABPA, GPATCH3, MED8, PCMT1, PCYT1B, C5orf22, KCNIP2, TARBP2, PKD2L2,
LPAR4, TMEM254, STUB1, ARFGAP1, CAPZA1, GAPDH, WRAP73, DOLPP1, HTR5A, FCN2, LRRC37BP1, DXO, TRMT2A, FLT3LG, GABRR2, RHEB, KIF25, LRAT, VIM, ABCD4, KIR2DS5, DOCK5, TAAR3P, SYDE1, DDR1-DT,
SOCS3, EEF1E1, SNRPC, MYCBP, SCAP, LOC100131298, KCNK7, HDAC7, CDC20, NUP50, POMT2, HNRNPM, PTPRS, OR12D2, ZNHIT2, POU6F1, PSMD5, MRPS34, MAP7D1, GADD45GIP1, CCNB2, ABCA7, CLIC1, CCDC144A, NR2F6,
HMGB1, KCNC2, RNF8, FAABTP, PFDN1, TRIM27, CLIP4, CT55, MYO19, TERF2IP, FBXL6, GIPR, BLVRA, MKRN7P, ART1, UCHL5, DDX23, RERE, LOC80054, ALX1, ZNF821, AKAP10, RPS10, CASC3, ROR1,
OTUD7B, LRRC41, PSMC3IP, OR1F1, SCARB1, AOC2, ENTPD2, MAPK14, DHX58, NDUFB7, ZFP64, SNRNP35, RPS15A, CRYGC, UPK3A, POLG2, PPID, CHRNA6, SMG5, KLHL36, PPIEL, MADCAM1, USP49, GID8, KRI1,
GRK1, CHRND, PHAF1, HDGF, TMC6, AARSD1, TAS2R7, PCDHB11, UBR4, TFG, ROM1, CCDC106, LHX1, AURKA, TLR6, SIRT4, COX8A, FTL, SLC6A5, LAMA1, SDHB, DAG1, GRIK4, SMARCA4, STX2

Set: VRK1 knockdown 96h A375
